Gene set: Vemurafenib_SNU-423
Species: Homo sapiens
Database: Harmonizome dataset Tahoe Therapeutics Tahoe 100M Perturbation Atlas
Description: Vemurafenib perturbation in SNU-423 cell line (Tahoe Therapeutics)
Set type: drug perturbation
Association: gene-drug perturbation associations by differential expression of gene following drug perturbation
Measurement: gene expression by RNA-seq

Increased expression (100):
SOD2 TRIO GBE1 EEF2 KCNMA1 NAV2 HDAC9 HIVEP2 CADM1 SPAG9 HSP90AB1 NDRG1 SPTBN1 EEF1A1 PLOD2 SFTPA2 FNDC3B FNIP1 MXI1 MYOF ERO1A HELZ MYH9 GOLGA4 P4HA1
RND3 FMNL2 ELL2 ZNF292 OPTN ARRDC3 PGK1 JMJD1C EPB41L2 FHIP1A NPM1 ADM ZMIZ1 RAB7A NEDD4L PRELID2 SMG1 GRIN2A TSC22D2 SLC41A2 PDE10A ESYT2 ABTB2 ANXA1 PPP1R15A
CALR UBA6 NGLY1 HERC4 ABL2 HSP90B1 WDFY1 TNFAIP3 DST KDM2A RBMS3 LRRFIP1 EZR APLP2 MMP12 PABPC1 FOXO3 WTAP DUSP10 ARFGEF3 AFF4 P4HB USP37 SDK1 SNX9
CCBE1 FLNA RPS4X RYBP TRPM7 IARS1 FBXO32 CNNM2 YEATS2 BACE2 HOOK2 BNIP3L EGLN1 TRAM2 ANO6 FTH1 EPS8 RLF BHLHE40 OGA SLC25A26 HSPA5 ATP13A3 ANKRD1 KIF13A

Decreased expression (100):
VCL, GLIS3, DCBLD2, BICC1, VIM, FRMD4A, HMGA2, AKAP12, IQCJ-SCHIP1, MARCKS, ZMYND8, CD44, EXT1, HLA-B, IGFBP3, TFPI, ITGA3, ITGA2, PAPPA, PTPN12, ITGB1, TPT1, NABP1, NAMPT, IFI6,
VMP1, THBS1, IFIT3, HIF1A, PALLD, FAM20C, PHLDB2, TOP2A, ZBTB20, RAI14, PALM2AKAP2, OSMR, NAV1, SMAD3, RTN4, MKI67, NRP1, BCAR3, HLA-A, TPM1, ATRX, IMMP2L, PITPNC1, RPL35A, FN1,
ACTN1, EGR1, SLC38A2, MAML2, IFITM3, PARP14, COL1A1, KPNB1, RIGI, CENPF, SH3RF2, GREM1, EHBP1, COL1A2, TPM4, CTSD, ARHGAP5, IL1RAPL1, SMURF2, STAT1, SCD, AHNAK, NT5E, PMP22, STK17A,
TBC1D8, IGFBP7, SLC38A1, JAK2, DCBLD1, SFRP1, FTL, RAD51B, PTPRK, ABCA1, CDCP1, CDK17, SRGAP1, PHLDA1, ARPC2, TNNC1, PTP4A2, YWHAB, KHDRBS1, CNTN6, TENM2, RRBP1, ERGIC1, ZNFX1, SOX5
